Set: CC-04-YT10_10uM
Species: Homo sapiens
Database: Harmonizome dataset NIBR DRUG-seq U2OS MoA Box Gene Expression Profiles
Description: Dose=10uM (Novartis)
Set type: drug perturbation
Association: gene-drug perturbation associations by differential expression of gene following drug perturbation
Measurement: gene expression by RNA-seq

Increased expression (3):
PPDPF PGP PHPT1

Decreased expression (4):
ARF6, MAGED1, ZBED1, HMGN1
